Genes Changed In mutHtt Expressing HEK293 Cells GSE78928
Mus musculus, Enrichr library HDSigDB Mouse 2021

Study: GSE78928
Set type: gene signatures collected for Huntington's disease research
Resource: https://www.hdinhd.org/

Genes (455):
Slc7a11, Fbxl8, Ptprf, Mmp25, Prrt2, Mc1r, Ccdc24, Spock3, Lrp1, Rfng, Vill, Dok3, Tnk2, Zdhhc8, Izumo4, Plat, Dgcr8, Tmem175, Cfp, Ccdc150, Dmap1, Camta2, Bmp6, Tsc22d3, Adm2,
Alkbh6, Mroh1, Mnmip1, Polm, Bnip3l, Coro2a, Cyth2, Slc2a12, Ucp3, Masp2, Acsl4, Sema3e, Bach2, L3mbtl1, Rskr, Spaca6, Idua, Tnpo2, Prkdc, Ecm1, Lrit3, Dclk1, Hoxd10, Apbb3, Basp1,
Sfi1, Vldlr, Top3b, Atxn7l2, Itfg2, Zc3h6, Ank3, Ddr2, Abcd2, Lgals9, Inpp5e, Fcsk, Slc9a3, Tet1, Syne1, Lrrc8d, Taf1d, Sult1a1, Atad3a, Ap5z1, Bicdl1, Pnn, Kcnj14, Lratd2, Tonsl,
Cnksr1, Zglp1, Gnptg, Lgals8, Atp1b2, Gatd1, Ltbp3, Ddx51, Kif18b, Procr, Deptor, Calml4, Ankrd10, Ppp1r3e, Drc3, Gp1ba, Mafg, Prkrip1, Insig1, Pigq, Proca1, Trappc14, Derl3, Chac1, Pck2,
Sntb1, Slc25a24, Sprn, Dock11, Vps9d1, Abcd4, Aoc3, Slc39a10, Pnisr, Clcn2, Nol3, Bcat1, Naprt, Prss12, S100a1, Tmprss6, Mink1, Vamp1, Angpt1, Ulk1, Eef1a2, Phykpl, Paqr6, Slc25a27, Psat1,
Tor4a, Nagk, Troap, Ifitm2, Fgf17, Tcf24, Lbh, Plxna3, Wnk4, Slc16a8, Ppp1r12c, Lrrc37, Tamalin, Adgrl3, Cdc14a, Cyp2e1, Phkg1, Wbp1, Rec8, Enpp2, Add3, Snhg3, Pus1, Ddit4, Tmem198b,
Phldb2, Trim50, Capn15, Lztr1, Lat, Tmem234, Tepsin, Lrrc45, Adam8, Phlda2, Btnl9, Card9, Golga2, Hcn3, Inpp5j, Micall2, Agap1, Mapk12, Mcrip2, Zgpat, Gng2, Grin2c, Baiap3, Amn1, Sirt7,
Mroh6, Flt1, Ifitm1, Nlgn2, Pnpla7, Lmntd2, Bche, Csnk1d, Tgm2, Mst1, Mgat3, Krt8, Grin3b, C2cd2l, Fn3k, Serpinf1, Arhgap33, Gdpd3, Tgm1, Trpv1, Mrnip, Lrch4, Pif1, Ceacam19, Ubash3b,
Fam131b, Acta1, Ass1, Lima1, Gpm6a, Msantd2, Tspyl2, Gnb3, Hoxb3, Ankrd13d, Rad9a, Fkbp11, Itga9, Tmem91, Nlgn3, Card14, Pmfbp1, Rbp1, Atp2a1, Csad, Trabd, Mcoln1, Sars2, Tmem259, Clic4,
Parp6, Carmil2, Ankle1, Lilra5, Stag3, Bricd5, Rsrp1, Abca7, Atf3, Miga2, Lrba, Ubxn11, Kcnab3, Washc1, Cfap44, Slc27a3, Atn1, Slc2a3, Tubg2, Bscl2, Kmt2b, Dlg4, Aspscr1, Slc25a16, Cic,
Mef2b, Mmp2, Ulk3, Zmynd10, Hoxa2, Cldn15, Mdfic, Fscn1, Ubap1l, Dars2, Hoxa4, Smarca1, Sapcd1, Tjap1, Rhbdf1, Sparc, Lpin3, Trim3, Leap2, Nhlh1, Jdp2, Arsa, Tedc1, Calcrl, Cth,
Spg7, Setd6, Samd11, Ltk, Tmem145, Nrcam, Sesn2, Cdh24, Snhg7, Isg20, Poln, Dmpk, Rps6kl1, Trmu, Cdh1, Spns2, Atp13a1, Rabl6, Gucy1b2, Trex2, Ank2, Anapc2, Cntn1, Ovgp1, Dhrs3,
Amdhd2, Tmem191, Kcnc3, Tmcc3, Elmo3, Stx1a, Tmem86b, Clu, Echdc2, Tspan2, Myof, Relt, Rapgefl1, Tnfrsf13c, Dnah17, Sh2b1, Clcn6, Pla2g6, Pcsk4, Tmem47, Rbfox3, Slc26a6, Galt, Mthfd2, Arrdc1,
Asns, Vipr1, Ifi30, Pabpc1l, Paxx, Pgm5, Pnkp, Cfap97, Eif4e3, Neurl4, Cox20, Ccnd2, Miip, Plcb1, Mcoln3, Met, Asic3, Tmem138, Mdm4, Lin37, Cryl1, Tmco6, Fgfr3, Lrrc14, Prkg1,
Clasrp, Phkg2, Trmt1, Myh3, Cimap1b, Hemk1, Arhgef6, Uckl1, Cyp27b1, Il18bp, Hgs, Col11a2, Gng12, Pnpla8, Hoxd9, U2af1, Hpcal4, Mxd3, Arfrp1, Tyk2, Napsa, E4f1, Edil3, Spata20, Catsperq,
Asb16, Ttc33, Hoxa3, Irf9, Pla2g4b, Mical1, Pced1a, Sema6b, Ndor1, Snapc4, Slfn5, Smtn, Muc1, Plin4, Srpk3, Pdk1, Pros1, Ager, Slc25a35, Emp3, Plekhg1, Iqgap2, Vcan, Qtrt1, Tcap,
Clk2, Cdk11b, Tmem255a, Lpar2, Dpp7, Hspb9, Mxra8, Hspa13, Ikbkg, Atat1, Itih4, Ptprd, Eno3, Khdc4, Wdr62, Spmip1, Tnfrsf25, Cel, Nid2, Dus3l, Ciita, Tdrd6, Sh3yl1, Pgap3, Slc35f1,
Tagln, Snhg20, Slc6a4, Dsc2, Ubald1, Cdkn1a, Zdhhc11, Zbtb48, Ankrd23, Sfrp1, Cacng8, Crtc1, Aldh1l2, Lrp2, Itga4, Qrich2, Slfnl1, Hhip, Sgsm2, Ptch2, Paqr8, Smad6, Tbkbp1, Ahnak, U2af1l4,
Dennd4b, Haus5, Prr22, Smpd3, Anks3
